Organism: Homo sapiens
Source: Harmonizome dataset LINCS L1000 CMAP Chemical Perturbation Consensus Signatures
Set type: small molecule perturbation
Association: gene-small molecule associations by differential expression of gene following small molecule perturbation
Measurement: gene expression by L1000 assay

Increased expression (233):
WASHC5, KDM8, IDO1, APOL1, CDKN1B, MSL1, MACROH2A1, TAS2R14, CCR2, IFNA4, PHKB, RALB, FKBP15, FPR2, DLGAP1, ZNF507, PGM1, DESI1, FADD, IFNA10, RARS1, INPP1, ASPH, KCNN2, WASF3,
TLR8, CUL4A, CLEC4E, LRRC14, GNB5, SRRM1, TBCB, NEU3, RPP38, CCR5, DPY19L2P2, RIPOR2, EIPR1, LRRN2, KIAA0319, HAUS5, PCID2, ADRA1D, SLC20A2, CCND1, LRRC40, CPN1, YEATS2, NR0B1, RFX3,
OSBPL11, LRRC8D, TYMS, DRD5, ZNF280A, FAM20B, COL15A1, TDRD12, ATG10, SIRAL2, REPIN1, EYA3, MRPL4, HDHD5, KRIT1, ZNF426, ABCA11P, TMEM186, ICMT, TNC, PSMB2, C2CD3, ERBB4, PEF1, KCNB1,
CUL5, LGR5, SCFD1, KAT6B, SYNRG, LRP6, TYW1, MFSD1, CEP41, PID1, HOXB6, MELK, NUP205, IL15RA, PFN2, JUN, PUM1, ACIN1, TCEAL2, PDCD5, GMPR2, CDC16, ITPR1, MAGEF1, MNDA,
TUT4, MOGAT2, EIF4ENIF1, RNF111, KCND3, EOLA2-DT, TIMELESS, SRPK2, ZNF280D, MSRB1, IFI16, ACOT13, NCOA6, CFL1, GP6, ANP32A, RASSF9, SYPL1, PLSCR4, MED1, ZNF302, AGTR2, IKBKB, DGCR11, TASOR2,
HTN3, MMACHC, THUMPD1, CEP72, CPSF4, PTPN12, LUZP2, FAM13C, FCAR, GATAD1, RPL39L, SETD1B, STRN3, NETO2, LARP4B, GPR6, RPS6KA5, NF1, MEFV, NUMB, VCAN, LPA, FNTA, IRAK3, KLHL9,
TESMIN, GLS2, PRC1, CXCR6, GLRB, M6PR, SNX27, PRPSAP2, CSTF3, PPP1R8, TCERG1, NMBR, SMARCE1, TRIT1, RPAP3, PCDHA2, SMCHD1, DGKB, CEP170, GORASP1, RFC4, FCHSD2, SELP, TOP2A, BAHCC1,
ZNF287, BAZ1B, CDC5L, RELN, PSMB3, DRD1, POLR3B, FBXL5, SCARF1, CUL1, TPM1, RASL12, GFRA4, NSMAF, SH3GLB1, IFT46, ORAI3, DLK2, ELK4, SAXO6, UPF3A, PLAGL1, ANXA7, CDC42BPB, RRAGA,
HPF1, GBE1, KIR2DL4, NDUFS4, ZNF43, PKD1, ARID1A, PRR16, ANKRD34C, KYAT3, CCR1, BRD7, KCNH6, CYBC1, IFT38, PKN2, SRRM2, BTG2, HTN1, BRD8, IL7, LRIF1, ADAMTSL3, CA1, TINF2,
POU4F2, ELOB, ZCCHC24, RRM1, TSPOAP1, LDHB, MUC7, AMPD2

Decreased expression (276):
TMSB10, RPIA, PPP6C, ANO10, ACSS3, TPSD1, MARCHF6, ST6GALNAC4, ADIPOR1, EPB42, ERVMER34-1, CHKA, PHF11, BBLN, EPB41L4A, EZR, FNDC8, IL17RC, RPL3L, LCN1, PDZD2, RNASET2, FZD9, DPM2, MTRR,
EPAS1, PDGFA, DNASE1L2, BSG, PIN1P1, PARD6B, CCDC70, TH, CEMIP2, TM7SF2, DBH, GSN, MTMR12, HEYL, NMRK2, SULT1C2, GAP43, UROS, BRINP3, KANK3, ATP2C2, HBQ1, CRYBB3, PHKG1, MTRF1,
MAOB, ACSL3, CRY1, ALX3, ASAP3, RELB, ANKRD40, NUCB1, NEDD9, MAP3K3, PIGT, BTNL8, FZD8, NFKB2, NAA16, MYH6, MAP3K10, OSBPL7, DSE, PPP2R1A, NFKBIE, GUCY1B2, CHD1, FAM110D, ATP1A3,
SLC68A1, TLE3, GID4, MCUR1, PDCD1, TMEM160, FLAD1, PRKAA1, NPAS1, FRMD4A, NRCAM, HS6ST1, PAPSS2, POU3F1, IDUA, DBNDD1, CCNT1, SLC13A2, CRYBB1, ASCC3, ARR3, KLK14, ACADL, DDN, CHPF,
TGFB2, TBC1D17, ATXN2L, BOK, UGCG, GRK1, FOXN3, TMC7, NOSIP, SNN, AVP, UCN, EHD4, ALDH3B2, FGF18, MEF2A, SYT1, FBP1, BFSP1, APOE, OTUD7B, WNT11, COLQ, UGGT1, NPPC,
HSD17B2, PCDHA10, FBXW2, AVPR1A, DHRS3, CD79A, DPYSL2, ICAM5, SH3GLB2, GLB1, LIF, HOXD12, SYNGR4, NLGN3, GPR135, MARK2, TMEM259, ARSA, OXCT2, SGCA, ST8SIA2, MAST4, CYB5R2, EGR1, SOCS7,
USP19, NTSR1, INSL3, NCK2, FOLR3, ASXL1, TNFAIP3, LIN7A, YBX2, GPR32, KLHDC4, CEP85, TNP1, HAND2, RXFP3, CST6, ACOT8, ABCD1, FBLN5, LIM2, PLEKHH3, SCRT1, GUK1, UBE3B, SERPINA3,
HABP4, CSF3, NEUROG1, FBXO24, MAFK, ENDOG, GMPPA, GLB1L, NELL2, WNT1, DUSP13B, TMEM187, UBE2M, TIMM44, FBXO22, ECM1, FZR1, NR2E1, IDH3G, TCTN1, NEUROG3, SLC6A9, PAGE1, SLC47A1, NKAIN1,
MREG, HSF4, GDPD3, TIMP2, PAQR3, FABP7, PLA2G10, RBFOX1, RHOD, TULP1, CDR2, CHST7, NPFFR1, RPL28, MBL1P, CDSN, GPRC5C, SCN1B, TECR, SLC9A2, SCNN1B, DNAJB1, NFKBIA, SLC6A4, HYI,
ELOVL4, KCNAB3, ITPKC, ATP6V0A4, MLN, KLK12, SPI1, IZUMO4, MAP3K19, MAPK3, CACNA1E, NPHS1, RGS6, ITGA9, HNRNPUL2, ICAM4, ABHD8, PMEPA1, ARHGAP4, WIF1, ERCC2, ADAMTS8, AHSP, SOX5, SLC49A3,
DEPP1, CLDN18, GFOD1, GBX1, CAPN9, MYCT1, ABCA5, NKX2-5, TEX14, HMCES, MAPK8IP2, TRAK2, CRYBB2, EFEMP1, MICB, ZNF211, LHX5, IRF7, IL21R, CENPO, NGF, PTPN21, HSPA5, NOL3, TMEM8B,
SLC4A3

Gene set: BRD-K22039769
